# ERBB2

Organism: Homo sapiens
Source: Harmonizome dataset CM4AI KOLF21J CRISPRi Gene Perturbation Atlas
Set type: gene perturbation
Association: gene-gene perturbation associations by differential expression of gene A following perturbation of gene B
Measurement: gene expression by RNA-seq

erb-b2 receptor tyrosine kinase 2. This gene encodes a member of the epidermal growth factor (EGF) receptor family of receptor tyrosine kinases. This protein has no ligand binding domain of its own and therefore cannot bind growth factors. However, it does bind tightly to other ligand-bound EGF receptor family members to form a heterodimer, stabilizing ligand binding and enhancing kinase-mediated activation of downstream signalling pathways, such as those involving mitogen-activated protein kinase and phosphatidylinositol-3 kinase. Allelic variations at amino acid positions 654 and 655 of isoform a (positions 624 and 625 of isoform b) have been reported, with the most common allele, Ile654/Ile655, shown here. Amplification and/or overexpression of this gene has been reported in numerous cancers, including breast and ovarian tumors. Alternative splicing results in several additional transcript variants, some encoding different isoforms and others that have not been fully characterized. [provided by RefSeq, Jul 2008] (NCBI Entrez Gene Database, 2064)

Increased expression (234):
ITGAD, ADGRE3, CHTF8, RTL9, NUTM2F, FAM209A, IRX1, GDNF, ZBTB16, TMEM31, SKOR1, CRHBP, LAMB4, SHOX, GRIN3B, SLC2A5, CCNB3, SIX3, LGALS2, GPR37L1, SHISA3, CTRC, UGT1A7, PRSS41, THAP4,
AKR1C2, CYP2E1, SPAM1, OAS2, LIPJ, OR2A25, MYO7B, MAP3K7CL, SLC5A9, ZNF503, BSND, NDST4, GLYAT, C9orf152, PNRC1, YY1, SETSIP, PTK6, B3GNT8, ATOH1, PRDM16, SLC39A12, TDRD9, TNFRSF9, TRPV5,
GRXCR2, PLCH2, WT1, LRRC53, FFAR4, MBD3L1, PAX3, SIGLEC9, TNFSF10, SLC25A41, TEKTL1, IRAG2, SELE, ELFN2, HAO2, GBP4, ROPN1L, PROP1, VXN, GPX5, ALX1, TLE7, AJM1, WDR97, ZC3H11C,
SPEGNB, REELD1, SMIM45, MINDY4B, CIBAR2, LY6L, ACP4, MEIOSIN, NFILZ, MGAM, ADGRG3, RD3, C9, NR0B1, PIWIL1, PRR18, C1QTNF9, GDF10, AWAT2, LRIT3, TMCO2, TMEM235, OPN5, STARD6, TIMD4,
PKD2L1, SAG, CYP4F8, MIOX, TSPAN8, KHDC1L, ARL14EPL, GATA5, GATA6, NPIPB8, PTP4A1, CPA2, SST, KLK3, OR9Q1, CSF1R, EHF, MPV17, KIF4B, NTSR2, TBC1D28, EPO, PPEF2, SIGLEC16, CDH17,
PRSS38, DEFB134, KCNJ15, FNDC9, COL6A5, C16orf78, PKDREJ, ADAM8, GOLGA6B, MAMLD1, LCN1, ALDH3B2, AQP6, C11orf91, GSTT2B, GABRR1, ALOXE3, PPIAL4A, CLEC18C, ISL2, MRGPRE, RERGL, PRH2, FOXP3, CNR2,
VPREB3, ZNF541, FKBP1C, ANKRD30A, SPDEF, MICA, DHRS9, PODN, RIIAD1, GCNT3, SPAG8, SLC22A7, GALNTL5, FOXS1, SERPINB5, OR13G1, SLC6A20, TGM5, RGS4, HOXD10, SEL1L2, ANGPTL6, TMPPE, PHACTR3, COPB1,
GALNT5, RBBP8NL, GPR17, QRFP, OR4M2, IGFBP3, AGXT2, FAM107A, SEC23A, HES3, CHMP4A, MFAP3L, EMID1, RMDN3, ATP6V1C1, DSG3, PNMA6F, POLR2J2, LEF1, ABCC3, PPARGC1B, ADORA2B, TCF19, NRL, SEPSECS,
MAP4K5, OSBPL3, DNAJC5G, UQCR10, RNLS, DMP1, NEDD4L, ATP6AP1, ZBTB38, RAD54B, THSD4, ESS2, PPTC7, CENPS, PRMT2, SNX10, MRPL39, EGFL6, CHST10, INTS6, UNKL, KRR1, ART3, ATRAID, WDR43,
CCDC167, SPATA2L, IFT80, GPR27, ZNF708, PPEF1, BANK1, LTBR, PDGFC

Decreased expression (132):
- SLCO2A1 (solute carrier organic anion transporter family member 2A1)
- SLA2 (Src like adaptor 2)
- GABRR2 (gamma-aminobutyric acid type A receptor subunit rho2)
- TMEM236 (transmembrane protein 236)
- DCDC2B (doublecortin domain containing 2B)
- LCN10 (lipocalin 10)
- MPP4 (MAGUK p55 scaffold protein 4)
- ITLN2 (intelectin 2)
- PTGDR (prostaglandin D2 receptor)
- PHOSPHO1 (phosphoethanolamine/phosphocholine phosphatase 1)
- OXLD1 (oxidoreductase like domain containing 1)
- ADTRP (androgen dependent TFPI regulating protein)
- PAX7 (paired box 7)
- C8orf48 (chromosome 8 open reading frame 48)
- LGI1 (leucine rich glioma inactivated 1)
- WDR64 (WD repeat domain 64)
- RSPH4A (radial spoke head component 4A)
- XKRX (XK related X-linked)
- ALG10B (ALG10 alpha-1,2-glucosyltransferase B)
- CORO6 (coronin 6)
- GPAT2 (glycerol-3-phosphate acyltransferase 2, mitochondrial)
- SLC10A6 (solute carrier family 10 member 6)
- ACRBP (acrosin binding protein)
- FAM216B (family with sequence similarity 216 member B)
- BTBD16 (BTB domain containing 16)
- ANXA2R (annexin A2 receptor)
- ICAM5 (intercellular adhesion molecule 5)
- PDZK1 (PDZ domain containing 1)
- EXOC3L1 (exocyst complex component 3 like 1)
- RGS10 (regulator of G protein signaling 10)
- CDC20B (cell division cycle 20B)
- INKA1 (inka box actin regulator 1)
- FIBIN (fin bud initiation factor homolog)
- FOLR1 (folate receptor alpha)
- LOC124903233 (uncharacterized LOC124903233)
- CD200R1 (CD200 receptor 1)
- CLEC4D (C-type lectin domain family 4 member D)
- PDE6C (phosphodiesterase 6C)
- TPPP3 (tubulin polymerization promoting protein family member 3)
- NHLRC4 (NHL repeat containing 4)
- SMPD3 (sphingomyelin phosphodiesterase 3)
- OR2A5 (olfactory receptor family 2 subfamily A member 5)
- PARP3 (poly(ADP-ribose) polymerase family member 3)
- S100A14 (S100 calcium binding protein A14)
- ANKRD61 (ankyrin repeat domain 61)
- RSPH10B2 (radial spoke head 10 homolog B2)
- NCAPG (non-SMC condensin I complex subunit G)
- ERBB2 (erb-b2 receptor tyrosine kinase 2)
- DNAAF8 (dynein axonemal assembly factor 8)
- PCDH9 (protocadherin 9)
- ACOX2 (acyl-CoA oxidase 2)
- TMEM145 (transmembrane protein 145)
- TTLL6 (tubulin tyrosine ligase like 6)
- BLACAT1 (BLACAT1 overlapping LEMD1 locus)
- CCDC150 (coiled-coil domain containing 150)
- CLSTN2 (calsyntenin 2)
- DGKG (diacylglycerol kinase gamma)
- NKTR (natural killer cell triggering receptor)
- TRAF3IP2 (TRAF3 interacting protein 2)
- TPD52 (tumor protein D52)
- WDR86 (WD repeat domain 86)
- DACT2 (dishevelled binding antagonist of beta catenin 2)
- POU3F4 (POU class 3 homeobox 4)
- ORAI3 (ORAI calcium release-activated calcium modulator 3)
- MIEF1 (mitochondrial elongation factor 1)
- TYW1B (tRNA-yW synthesizing protein 1 homolog B)
- MON1A (MON1 vesicular trafficking associated A)
- ADGRL4 (adhesion G protein-coupled receptor L4)
- POPDC1 (popeye domain cAMP effector 1)
- ZNF451 (zinc finger protein 451)
- MUTYH (mutY DNA glycosylase)
- SYNE2 (spectrin repeat containing nuclear envelope protein 2)
- STYXL2 (serine/threonine/tyrosine interacting like 2)
- ELL3 (elongation factor for RNA polymerase II 3)
- SEC61A1 (SEC61 translocon subunit alpha 1)
- ADIPOR1 (adiponectin receptor 1)
- NME7 (NME/NM23 family member 7)
- PCDH19 (protocadherin 19)
- TEX2 (testis expressed 2)
- SPTSSA (serine palmitoyltransferase small subunit A)
- CD70 (CD70 molecule)
- PARVG (parvin gamma)
- CSPP1 (centrosome and spindle pole associated protein 1)
- SEPTIN11 (septin 11)
- CNOT4 (CCR4-NOT transcription complex subunit 4)
- CTHRC1 (collagen triple helix repeat containing 1)
- MYSM1 (Myb like, SWIRM and MPN domains 1)
- PCDHGB6 (protocadherin gamma subfamily B, 6)
- BORA (BORA aurora kinase A activator)
- RIOK3 (RIO kinase 3)
- DIS3 (DIS3 exosome endoribonuclease and 3'-5' exoribonuclease)
- GPCPD1 (glycerophosphocholine phosphodiesterase 1)
- MKX (mohawk homeobox)
- DESI1 (desumoylating isopeptidase 1)
- PDIK1L (PDLIM1 interacting kinase 1 like)
- GLB1 (galactosidase beta 1)
- MAD2L2 (mitotic arrest deficient 2 like 2)
- TSPAN3 (tetraspanin 3)
- MKRN1 (makorin ring finger protein 1)
- CHTOP (chromatin target of PRMT1)
- LRRC42 (leucine rich repeat containing 42)
- RNF175 (ring finger protein 175)
- POLL (DNA polymerase lambda)
- GTF2H4 (general transcription factor IIH subunit 4)
- TNFRSF11B (TNF receptor superfamily member 11b)
- TMEM179 (transmembrane protein 179)
- GPR68 (G protein-coupled receptor 68)
- TMPRSS11E (transmembrane serine protease 11E)
- CCAR1 (cell division cycle and apoptosis regulator 1)
- BAIAP3 (BAI1 associated protein 3)
- ATP8B4 (ATPase phospholipid transporting 8B4 (putative))
- SHD (Src homology 2 domain containing transforming protein D)
- AMMECR1L (AMMECR1 like)
- SRSF8 (serine and arginine rich splicing factor 8)
- KATNIP (katanin interacting protein)
- ZNF235 (zinc finger protein 235)
- ZNF444 (zinc finger protein 444)
- OXA1L (OXA1L mitochondrial inner membrane insertase)
- PRKAB1 (protein kinase AMP-activated non-catalytic subunit beta 1)
- HPSE2 (heparanase 2 (inactive))
- AHSP (alpha hemoglobin stabilizing protein)
- TDRD12 (tudor domain containing 12)
- SGMS2 (sphingomyelin synthase 2)
- TBCEL (tubulin folding cofactor E like)
- NPIPA1 (nuclear pore complex interacting protein family member A1)
- ARHGAP25 (Rho GTPase activating protein 25)
- COL8A2 (collagen type VIII alpha 2 chain)
- CHP2 (calcineurin like EF-hand protein 2)
- GID8 (GID complex subunit 8 homolog)
- LRP1 (LDL receptor related protein 1)
- ATG7 (autophagy related 7)
- CHRAC1 (chromatin accessibility complex subunit 1)
